# AC-73-GJ74_0.01uM

Organism: Homo sapiens
Source: Harmonizome dataset NIBR DRUG-seq U2OS MoA Box Gene Expression Profiles
Set type: drug perturbation
Association: gene-drug perturbation associations by differential expression of gene following drug perturbation
Measurement: gene expression by RNA-seq

Dose=0.01uM, KU-55933, ATM Kinase Inhibitors;DNA Repair Inhibitors targeting ATM (Novartis, 5278396)

Increased expression (12):
PPDPF SF3B6 SH3BP4 LSM7 RPL31 CFHR1 LRRC2 CDC20 RBM3 BSG RPS9 COX7C

Decreased expression (4):
- TSLIG3B (tRNA splicing ligase complex subunit 3B)
- SMIM20 (small integral membrane protein 20)
- PRAME (PRAME nuclear receptor transcriptional regulator)
- MCUB (mitochondrial calcium uniporter dominant negative subunit beta)

Link: https://pubchem.ncbi.nlm.nih.gov/compound/5278396
